Gene list: A-Vietnam-1203_CIP048_RG3-2004(H5N1)PB1-F2del_4day-MOI-10^3_None_GSE43302
Species: Homo sapiens
Database: Harmonizome dataset GEO Signatures of Differentially Expressed Genes for Viral Infections
Study: GSE43302
Link: http://www.ncbi.nlm.nih.gov/geo/query/acc.cgi?acc=GSE43302
Set type: virus perturbation
Association: gene-virus associations by differential expression of gene following viral infection
Measurement: gene expression by microarray

Increased expression (300):
USP18 METAP1 PARP11 PLEKHF2 CIAO2A MAP2K1 AZI2 ZNF710 STAT2 CABLES1 ZBTB46 PSMA6 XAF1 DERL1 DESI2 NAMPT SCARB2 TIMP1 ST3GAL1 SLC25A20 TRIM21 TM9SF4 BTBD16 TMEM168 CENPI
SHISA5 CELA1 MITD1 MARCHF5 CLINT1 ADAR RTP4 LGALS3BP LAP3 CDH17 OSTC MARS1 ABI1 EIF2AK2 FCF1 PLAC8 RAB5IF VMP1 CHAC2 HERC6 PSMA4 RNF213 IFITM3 STRAP PSME2
MST1R MED7 ACTR10 PCNA PARP12 GNG12 RNF114 RBBP8 SLPI ASCC3 PGAM1 TUBE1 PITPNA SSU72 BCCIP MMADHC EIF1AX OPTN C1R CPAP AHCY GFPT2 GBP4 MMP3 OR2T1
ISG15 SPRYD7 H3C3 CEP76 RBKS GSDME PARP9 APOD TSPAN31 CMPK2 RPL36AL LPCAT2 SLC6A1 ERAP1 IFIT2 IFIT1B PHF23 CEACAM1 SAMHD1 CFB LYPLA1 TOR3A ISCA2 CAPZA2 CCR5
PSMG4 BLOC1S4 CASP4 TMED5 PHYHD1 CKS2 YIPF5 UBE2D3 PARP14 OAS3 MS4A6A TOX4 XRN2 MOCOS RNASET2 CCT2 RAP1B ERLIN2 RNF2 IL13RA1 LMAN1 SAMD9L LRRC4 PNO1 LDHA
CKLF AIMP2 ARL8B LGALS1 IL6 TDRD7 ETF1 SEC23B UBQLN1 PXK IFIT3 PSMA5 EIF4E3 SERPING1 TRIM6-TRIM34 NAT1 PIWIL4 ARRDC4 RAG1 UCHL5 IRF9 CCDC80 UBC PAFAH1B2 TM2D1
MAN1A2 SSR4 GTF2E2 OASL KCTD3 UFD1 EMILIN2 ARPC3 PARM1 SLBP C3orf38 C2 CHRNA7 ADAM12 GBP5 DIO2 RSAD2 GSR GPR88 CTPS1 IFI44 IFIT1 TMEM128 CREB3 GATM
UBA7 RNF121 METTL9 TOR1AIP1 CH25H LGMN CCT4 GCH1 ARIH1 MCL1 DUSP11 C6orf120 FYRD1 OSM IL18BP TRIM5 GHITM CXCL6 ACOD1 CD47 G3BP2 PDIA6 STAT1 CYP7B1 TMEM183A
PLSCR1 RPL7L1 TRIM25 CENPW FXR1 CASP1 WDR26 SLC11A1 APOC2 C1QC TENT4A IFI35 MRPS11 TMEM176B P2RY13 DHX58 DBX2 HOXA13 MEI4 SPATA16 KPNA3 C1GALT1C1 MPHOSPH6 NASP CTSS
ZNFX1 SMC5 NT5C3A PRPF40A SHCBP1 CD14 COL25A1 USP3 LEPROTL1 NTS SNRNP35 RIGI TMEM126A APOL2 PDPN LGALS8 CD274 XBP1 ALK TLR3 PRIM2 RETNLB PLOD1 KDM1A PLEK
POLR2D DHRS9 IRF7 OAS1 OSMR TUBB6 TMED2 MS4A3 CNTN2 GGPS1 CD177 MSR1 ADGRD1 UBE2A COX11 SRA1 ENO1 GPR141 YARS2 MAD2L1 UBA6 TIRAP RIOX2 TRPM2 TNFAIP6
HSPB1 NDUFAB1 FCGR2A PSMD2 TMEM126B SLIRP TOR1AIP2 SEC61B MOGS EXOC3L2 GMPS NFIL3 FGF21 RABEP1 COPS6 TMEM86B THUMPD3 IRF1 NUP37 PLOD3 DRAM2 NUDT9 CD69 SLC2A1 CCL4

Decreased expression (300):
FBXO21 NR2F2 ATP5PF CXXC5 WDFY3 COX7B TSHZ1 ALKBH5 RAB11FIP2 KDM5B CELF2 GASK1B MAPK1 RP1 TRIM41 C9orf85 CCNI SRSF11 DDX6 IKZF5 ZCCHC7 COX7A2L BSDC1 LYRM2 DPM1
PRPF39 ZNF148 ZNF451 GGA2 NDOR1 MNAT1 FANCL LAMA4 SLC25A11 ATP5F1A SDHAF4 PPP6R3 FAM76A PIAS2 CCNQ APC DAZAP2 GOLM2 LETM2 KLHL9 USP34 DVL2 MRPL34 RPL31 PRSS36
KAT14 DLAT ARMCX1 ADGRL1 CSNK2A2 FMNL3 GMCL1 MANEA RNF187 MFHAS1 MSRA ZNF48 FANCE ZNF362 RPL7 HSD3B7 GUF1 IQGAP1 THAP12 ZNF280D ZNF239 MBNL2 PABPN1 ABLIM2 CHRM3
TNRC6A SLMAP NUDCD3 BTD SMC4 STK35 ROBO1 SGSH GNAQ ARAP3 C5orf24 ZC3H11A BLOC1S1 ITGA1 PALM2AKAP2 MIOS SRPK2 LIMD1 ZCCHC8 DAB1 KIAA0040 ANGEL2 MARF1 CPSF6 ANAPC11
RAB1B FPGT GPN3 PTAR1 PAG1 ZYX GABRA4 FAM171A2 RPS14 CDC73 PCDH17 SERTAD2 FAM43A INPP4B FAM168A MRPS21 TRDMT1 NDUFA5 ZSCAN21 IGFBP3 MBNL1 UQCR11 RFC1 SAT2 FBXO25
BRAF SEMA3G ZNF608 NUDT7 GAMT RAB14 RNF19A CCAR1 KLHL26 NIN ZNF385B GHR MTSS1 ATXN3 BCDIN3D TRAPPC9 HAUS1 MOSPD2 TACC1 CDIPT ZBTB39 SKI ANGEL1 POLR3GL SUB1
CAMK2A RUBCN CHST14 RPGRIP1 ANKRA2 POU2F1 TNRC6B RSRC1 MPZL1 FAM3A USP47 ZNF205 UBR2 HUWE1 NDUFS6 RPL3 PTPRM ZNF22 TSN MBTD1 SLC5A6 MRPL49 RAC3 PRKACA MRPS25
PURB THSD7B DDX17 UQCRC2 LRFN3 ZRANB1 RPL10 ZNF322 CERT1 HEPH HP1BP3 NOL7 TOGARAM1 PPP1R37 R3HDM2 XRCC1 HBS1L SLC25A33 ZNF613 PTEN LRRK1 LMCD1 KCNN1 EFNB2 PRICKLE2
ABCF3 NEK9 SP1 GLRB MLLT3 EBF1 UIMC1 TSPAN6 DLG1 LMAN2 RNF166 PAQR5 N4BP2 PDPR KIAA1328 EIF2D MRPL36 SLC24A2 PGM5 NDUFB9 MAN2A2 MYCT1 RTN3 CTCF SETD5
EXOC6 RPS5 MTIF2 CRAMP1 RNF138 MZT2A RANBP3L EDARADD DNAAF9 DGKQ C12orf57 PHACTR2 BRWD1 GRID1 SYNJ2BP NAP1L4 ARHGAP12 KDR ADGRE5 ANTXR2 ANO5 CDC42EP1 FLNA EHD4 ARID3B
ERG NR3C1 TOPORS ZNF326 APPL1 WWTR1 MGA SLC30A9 CNOT10 LCLAT1 ATG10 FRS2 BBIP1 UPF3B FHIP2A MRPS35 KMT5B INSYN2A NADSYN1 WASF2 BBS9 RPL23 MOGAT2 BRI3 SLC25A42
NHLRC2 RPS7 TFB2M PPP1R12A ACAD8 FCHSD2 ITFG1 ZBTB33 TMEM184C GTF3C2 EPC2 TAL1 NRIP1 PHF20L1 DIABLO TSEN2 ZMYND11 ITGB3BP CNOT6 RPL13A RAP2A NAPB SF3B1 PCNX1 NFIB
